Gene set: GSE80780 Beta2-vs-Beta3 Hs Islet
Species: Homo sapiens
Database: Enrichr library Diabetes Perturbations GEO 2022
Study: GSE80780
Set type: genes differentially expressed in disease samples or models against controls
Resource: https://appyters.maayanlab.cloud/#/Gene_Expression_T2D_Signatures

Up-regulated or higher (208):
A2M ACE ACE2 ACP5 ACTA1 ADGRE5 ADRA1B AHNAK ALDH4A1 ALK ALOX5AP AMY2A ANKDD1B ANKRD23 ANXA1 APCDD1L APOC1 ARHGDIB ARL4D AS3MT BATF3 BMP2 BOK C1QB CAP2
CAPG CARD10 CCL3 CD53 CD74 CD82 CD9 CEL CELA2A CELA3A CELA3B CENPW CFB CLDN1 CLPS CNTNAP3 COL20A1 COL6A2 COLQ CPA1 CPA2 CPB1 CPLX3 CSF1R CTRB1
CTRB2 CTRL CUZD1 CXCL17 CXCL8 CXCR4 CXCR5 CYP1A1 CYP1B1 CYS1 DAB2IP DHRS3 DLL4 DNMT3B EEF2KMT EFNA1 EFNB2 ENDOG ERBB4 ERLN ETV4 FDXACB1 FGD3 FGF17 FGL1
FGL2 FXYD2 GBP2 GFRA1 GP2 GPR119 GPR183 GRHL3 GTF2H4 HGD HLA-DRA HLA-DRB1 HYAL3 IFITM3 IGFBP3 IL1RN IRF8 KCNK9 KIAA1217 KIF12 KLK1 KRT40 LAMB3 LAPTM5 LCN2
LCP1 LGALS1 LILRB3 LIN7A LMF1 LRFN5 LYZ MAPK4 MATN3 MET MIA2 MISP MMP1 MMP14 MMP2 MNMIP1 MPEG1 MSMP MT1M MYOZ3 NEFH NME1-NME2 NPC1L1 NXT2 OPRD1
PAG1 PARP10 PAX9 PCDHA1 PCSK9 PDF PGBD3 PIWIL3 PLA1A PLA2G1B PLA2G7 PLEK PLS3 PMAIP1 PNLIP PNLIPRP1 PNLIPRP2 PNPLA5 PPP2R3B PRDM1 PROX2 PRSS1 PRSS2 PRSS3 PSTPIP2
PTK7 RAB20 RAD51AP1 RAD54B RBP4 REG1A REG1B REG3G REST RFESD RGS1 RHOC RIPK4 RNASE1 RSAD2 S100A10 S100A11 SERPINA3 SERPINB2 SERPING1 SFT2D3 SH2D4A SHC3 SIRPA SLC38A1
SLC44A4 SLC5A1 SLC8B1 SLITRK6 SPARC SPDYE2 SPINK1 SPNS2 SRGN SST SULT1A4 SYDE2 TACSTD2 TEKT3 TEN1 TGFBI THBS1 TIMP3 TMC5 TMED6 TMEM86B TPBG TSNAXIP1 TSPAN33 VIL1
VIM ZCWPW2 ZFP69 ZGLP1 ZNF385A ZNF691 ZNF792 ZNF823

Down-regulated or lower (195):
ADAM23, ADGRB3, ADGRG4, ALOX12, ALPK2, ANK1, ANKRD53, APOC2, APOH, ARX, ASIC2, ASTN1, ATP23, ATP8A2, BIVM-ERCC5, BMPR1B, CACNA1E, CCDC106, CCDC177, CCDC68, CD300E, CD8A, CDH18, CDHR4, CDKN2A,
CETP, CHURC1-FNTB, CLEC4A, CLVS2, CNKSR2, CNTN2, CNTN5, COL24A1, COL2A1, COL4A3, COL4A4, COMMD3-BMI1, CORO2B, CPLX4, CRH, CYP4F11, DAB1, DCLK1, DGKB, DLGAP2, DNAH8, DNAH9, ECM1, EPHA5, FAM184B,
FAM186B, FANCA, FAP, FBXO5, FCAMR, FCRLA, FGF18, FGF23, FKBPL, FOXP3, FSTL5, FUT6, GC, GCG, GGT1, GIMAP4, GIMAP8, GLI3, GOLGA6A, GOLGA6L2, GOLGA8G, GOLGA8O, GP6, GPR21, GPRC5B,
GPSM3, GRIK3, GRIP1, GRM5, GUCY1A2, HAGHL, HGF, HOXB13, HSD3B2, ICAM3, IGDCC4, IGFN1, IGLON5, INCENP, ITM2A, JPH4, KCNA6, KCNH1, KCNH7, KCNJ2, KCNJ3, KCTD16, KIF15, KIR3DL1, KIR3DS1,
KLHL13, KLHL4, KRTAP10-3, LIMD2, LMNTD2, LPAR4, LPAR5, LRP1B, LRRD1, LST1, MAGEC1, MAP3K6, MEP1B, MPZL2, MSX1, MUC16, MUC17, NCAN, NKX6-3, NLRC4, NOL12, NPY, NRG1, OPCML, OR11A1,
OR13A1, OR2T1, OR51G1, OXR1, PAX5, PCDHA7, PCDHGB1, PDLIM4, PDZRN4, PLCB3, PLCL1, PLEKHG4, PLGLB2, PPP1R16B, PPP4R4, PRICKLE1, PRKD1, PRRT2, PSD2, PSG2, PTHLH, PTPRD, PYY, RASAL3, RDH5,
RFPL3, RFTN1, RGPD4, SATL1, SCRT1, SERTM1, SFTPD, SGIP1, SH2D6, SKA3, SLC22A13, SLC24A5, SLC2A12, SOX9, SP5, SPARCL1, SPP1, STAT4, TAB1, TBR1, TCHH, THAP8, THSD7A, TLDC2, TMEM130,
TMIE, TNFSF13B, TP53TG3D, TP53TG3E, TP63, TRABD2B, TRPM8, TXLNB, UNC45B, UNC5C, USP17L15, VCAN, XKRX, ZACN, ZFP41, ZNF177, ZNF214, ZNF704, ZNF804A, ZPBP2
